Gene set: GSE169152 3 V 4 IBRUTINIB HUMAN
Species: Homo sapiens
Database: Enrichr library RummaGEO DrugPerturbations 2025
Study: GSE169152
Set type: genes differentially expressed after treatment with a drug or compound
Resource: https://rummageo.com/

Up-regulated or higher (1170):
ABCA1, ABCC5, ABI2, ABLIM1, ABRAXAS1, ABTB1, ABTB3, ACACB, ACBD7, ACCS, ACSF2, ACVR2B, ADA, ADAM10, ADAM11, ADAM17, ADAM19, ADAM22, ADAM28, ADAMTS18, ADARB1, ADD2, ADD3, ADGRA3, ADPRM,
ADRB2, AEBP1, AFAP1L2, AFF3, AGO4, AGPAT4, AGTPBP1, AHCYL2, AHI1, AK9, AKAP9, AKNAD1, AKT3, ALCAM, ALDH5A1, ALOX12, ALPK3, AMACR, AMBP, AMFR, ANGEL2, ANGPT4, ANKRA2, ANKRD10, ANKRD26,
ANKRD28, ANKRD36C, ANKRD50, ANTXR1, ANXA2R, ANXA4, AP1AR, APOL6, APOLD1, ARHGAP32, ARHGAP35, ARHGAP44, ARHGEF17, ARHGEF6, ARID1B, ARID2, ARID5B, ARL2BP, ARL5B, ARMCX1, ARMCX2, ARMH4, ARPP21, ARRDC3, ARSA,
ARSD, ARVCF, ASH1L, ATF6B, ATOSA, ATP8A1, ATP8B3, ATP8B4, ATRN, ATRNL1, ATXN7L1, AUH, B3GNT5, BACH2, BAHCC1, BAIAP2L2, BAZ2B, BBS2, BBX, BCAS3, BCL2, BCL7A, BCL9, BCR, BDH2,
BEND5, BIRC2, BKGD, BLTP1, BLTP3A, BMAL2, BMP2K, BMPR2, BRAF, BRF1, BRINP2, BRWD1, BTBD6, BTBD8, BTG1, BTG2, BTN3A1, BTN3A3, BTRC, BUB3, C12orf76, C14orf132, C17orf113, C1GALT1, C1QTNF6,
C2CD5, C2orf42, C5, C6orf141, CABP1, CABYR, CACFD1, CACHD1, CADPS, CALCOCO1, CALHM5, CAMLG, CAPN7, CAPRIN2, CARMIL2, CASD1, CASTOR2, CATSPERT, CBFA2T2, CBFA2T3, CBX7, CCDC134, CCDC149, CCDC15, CCDC174,
CCDC186, CCDC74A, CCDC92, CCDC93, CCL27, CCNDBP1, CCNG2, CD24, CD37, CD38, CD46, CD59, CD79B, CD9, CD96, CDC42SE2, CDH2, CDK17, CDK18, CDK19, CDS2, CEACAM21, CEBPD, CELSR2, CEP120,
CEP192, CEP290, CEP44, CEP78, CERCAM, CERS4, CFAP251, CFAP44, CFAP77, CFLAR, CGGBP1, CHD6, CHIC2, CHMP1B, CHST12, CHST15, CIC, CILK1, CLCC1, CLCN5, CLEC2D, CLHC1, CLIC5, CLMN, CLSTN1,
CNNM2, CNNM3, CNOT8, COL24A1, COL7A1, COL9A2, COLQ, COMMD3-BMI1, COQ8B, CPLANE1, CPLANE2, CPNE3, CPNE5, CPSF1, CRACD, CRB2, CREB1, CREB3L4, CREBZF, CROCC, CRTAC1, CRTAP, CRTC1, CRY2, CSNK1E,
CSRNP2, CSTL1, CT45A10, CTBS, CTNNBIP1, CTSO, CXCR4, CYFIP2, CYLD, CYP2F1, CYTH2, DACT1, DALRD3, DBF4B, DCAF17, DCAF8, DCHS2, DCLK2, DCLRE1C, DCP2, DDX17, DDX60L, DECR1, DEFB131B, DENND1B,
DENND6A, DEPP1, DERL3, DHDH, DHRSX, DHX40, DIP2B, DMTN, DMXL1, DMXL2, DNAAF9, DNAH11, DNAJB4, DNASE1, DNMBP, DNMT3A, DNMT3L, DOK3, DOP1A, DPEP2, DPP10, DPY19L4, DSCAM, DSG2, DSTN,
DTX4, DYM, DYNC2LI1, EBF1, EDEM1, EEF1A1, EEF2, EEIG2, EFHC1, EIF2AK3, EIF3E, EIF3F, EIF3L, ELAPOR2, ELL3, ELMOD2, ENO3, ENTPD3, EPG5, ERBB2, ERC2, ERCC6, ERGIC1, ESYT2, ETS2,
EVI2B, EXD3, EXT2, EYA4, EZH1, F11R, FAM107B, FAM117B, FAM135B, FAM177A1, FAM193B, FAM219B, FAM227A, FAM228A, FAM76B, FANCL, FAT4, FAXC, FBN2, FBXL4, FBXL5, FBXO25, FBXO30, FBXO32, FBXO39,
FCRLA, FES, FFAR4, FGF17, FGF9, FHIP2A, FHIP2B, FLT3, FLYWCH1, FMNL1, FMOD, FNBP1L, FNDC3A, FOXK1, FOXO4, FOXP1, FOXP2, FRMD4B, FSIP2, FSTL1, FUT8, FZD2, FZD7, FZD9, GAB2,
GABBR1, GAL3ST4, GALNT17, GALNT5, GANC, GATA1, GATAD1, GBP2, GBP4, GCLC, GCLM, GCSAM, GDF11, GDNF, GFI1, GKN1, GLG1, GLRX, GLUL, GMCL1, GNAQ, GNB5, GOLGA1, GOLGA6L9, GOLGA8B,
GOLGB1, GOLM2, GPATCH2L, GPC2, GPD2, GPLD1, GPR174, GPR176, GPR4, GPT2, GRID2IP, GRM7, GSAP, GSDMB, GTF2IRD2B, H2AC6, H2BC21, H6PD, HACE1, HBP1, HDAC6, HDAC9, HEATR4, HEATR5A, HEATR5B,
HEBP2, HECA, HEG1, HEMGN, HEMK1, HGFAC, HGSNAT, HIP1R, HIPK1, HMBOX1, HMCES, HNF4G, HNRNPLL, HOMER2, HPS4, HRNR, HSD17B11, HSF4, HSFX4, HSPB7, HSPG2, HTR1F, HUNK, IBTK, ICA1L,
ICAM2, ICE2, ID2, IDH1, IDS, IDUA, IFI27L2, IFT122, IFT22, IFT74, IGBP1, IGF1R, IGF2R, IGLL1, IKZF2, IKZF3, IL13RA1, IL6ST, IL7R, INCA1, ING4, INO80B, INSIG2, INSR, INTS6L,
INTU, IPMK, IRAG2, IRF4, IRF7, IRS1, IRX5, ITPR2, JARID2, JMJD1C, JMY, KANK1, KANSL1, KANSL1L, KANSL3, KAT6B, KCNMA1, KCNQ5, KCNT1, KDM3A, KDM5D, KDM6B, KDM7A, KHDRBS3, KIAA0319L,
KIAA1958, KIDINS220, KIF27, KIF3C, KIZ, KLF3, KLF8, KLHL12, KLHL13, KLHL22, KLHL24, KLHL27, KRABD2, KRCC1, L3MBTL1, L3MBTL4, LAMP3, LCA5, LCN8, LDLRAD4, LEF1, LEMD3, LGALS9, LGR6, LIMD1,
LIPC, LMBRD1, LMNTD1, LMO4, LNPEP, LRFN2, LRP11, LRP5, LRP6, LRRC1, LRRC27, LRRC37A2, LRRC37B, LRRC41, LRRN1, LTA4H, LTK, LXN, LYSMD3, MAGI2, MAML3, MAN1A1, MAN1B1, MAN2A2, MANBA,
MAP3K1, MAP3K20, MAP9, MAPK8IP2, MAPK8IP3, MAPKBP1, MARCHF3, MARCHF6, MARCHF8, MARCKS, MARF1, MARK4, MARVELD2, MAST3, MBNL2, MBNL3, MBTD1, MCM9, MCOLN2, MDFIC, MDK, MDM2, MDM4, MED13L, MEF2D,
MEGF9, METAP1, METAP2, MFGE8, MFSD6, MGAM2, MGAT5B, MGLL, MID2, MIGA1, MINDY1, MINDY2, MKRN1, MMP1, MMP11, MMP16, MNMIP1, MOB3C, MPHOSPH9, MPPED2, MPZL1, MRNIP, MSH6, MSI2, MTA3,
MTMR10, MXD4, MXI1, MXRA8, MYADM, MYB, MYEF2, MYLK4, MYO15B, MYRIP, MYSM1, MZB1, N4BP2, N4BP2L2, NAB1, NANOS1, NAP1L1, NATD1, NAV1, NBEA, NBEAL1, NBPF1, NBPF11, NBPF12, NBPF14,
NBPF19, NBR1, NCKAP1L, NCKAP5, NDRG2, NECTIN1, NECTIN3, NEMP1, NEO1, NEURL1B, NFATC1, NFIL3, NGLY1, NHLRC3, NIPAL3, NIPSNAP1, NIPSNAP3A, NIPSNAP3B, NIT1, NLGN2, NLK, NLRP4, NOL3, NOP53, NOTCH2,
NOVA1, NPC1, NPEPL1, NQO1, NR1D2, NR2C2, NREP, NRIP1, NRXN3, NSD3, NT5C2, NTN3, NUB1, NUCB2, NUDT11, NUMA1, OBSCN, OCLN, OFD1, OGA, OGT, OMG, OPHN1, OPTN, OSBPL7,
P2RX5, P2RX7, P4HTM, PACS2, PAIP2B, PALLD, PALM2AKAP2, PAN3, PARP15, PARP6, PATE2, PAX5, PBX3, PBXIP1, PCDH9, PCDHB14, PCDHB15, PCDHGA4, PCDHGA5, PCED1A, PCGF3, PCGF5, PCMTD1, PCMTD2, PCNX1,
PCNX2, PCNX4, PCP2, PCSK4, PCYOX1, PDCD4, PDE1B, PDE4DIP, PDGFC, PDPK1, PECAM1, PEDS1, PELI2, PELI3, PFN2, PGGHG, PGM2L1, PHACTR1, PHC3, PHF2, PHF21A, PHF7, PHKB, PHLDB2, PHLPP1,
PHYH, PIGU, PIGX, PIK3C2A, PIK3IP1, PIKFYVE, PINK1, PIR, PITPNC1, PITPNM2, PITPNM3, PLA2G6, PLD4, PLEKHA5, PLEKHB1, PLPP5, PLPP7, PLSCR3, PLSCR4, PLXNA1, PLXNA3, PLXNB1, PLXND1, PMAIP1, PNKD,
PNPLA8, PNRC1, PODXL, POGZ, POLI, POLK, POLR2M, POU2AF1, PPM1E, PPM1L, PPP1R3E, PPP3CC, PRAF2, PRCP, PRICKLE2, PRKAB2, PRKCI, PRKD1, PRKD2, PRKG1, PRKX, PROS1, PRSS27, PSD2, PSD3,
PTAR1, PTGER4, PTGR2, PTK7, PTPN4, PTPRB, PTPRK, PTPRR, PUM1, PXDN, PYHIN1, QARS1, QPRT, QSOX1, R3HDM2, RAB11FIP2, RAB11FIP4, RAB3IP, RAB40B, RAB5B, RABGAP1L, RALGAPA1, RAPGEF2, RASAL2, RASGRP1,
RASSF8, RBAK-RBAKDN, RBL2, RBM43, RBM5, RC3H2, RCOR1, RCOR3, RCSD1, RECQL5, RELCH, REPS1, RETREG1, RETREG2, RFC5, RFX3, RGPD2, RGS5, RGSL1, RHOB, RHOBTB1, RHOQ, RHPN1, RIMS3, RIPOR2,
RNASEH2B, RNASEL, RNF103, RNF122, RNF144A, RNF217, RNF24, RNPC3, RPL17-C18orf32, RPL3, RPS6KA2, RPS6KC1, RSAD2, RUNX1, RUNX2, S100PBP, SAMD9L, SAP30L, SAXO4, SBF2, SBK3, SC5D, SCAI, SCAND3, SCARB2,
SCART1, SCCPDH, SCIMP, SCNN1D, SCRN2, SECISBP2L, SEMA3A, SEMA4B, SEMA5A, SEMA6C, SENP7, SEPTIN5, SEPTIN6, SERINC3, SERINC5, SESN3, SGIP1, SGK3, SH2D3C, SH3GLB2, SH3YL1, SIGIRR, SIK2, SIRT5, SLC12A6,
SLC12A8, SLC16A2, SLC16A9, SLC22A5, SLC23A1, SLC25A36, SLC25A40, SLC25A45, SLC25A6, SLC26A9, SLC2A11, SLC30A4, SLC35D1, SLC35E2B, SLC35F5, SLC38A2, SLC44A1, SLC44A5, SLC49A4, SLC4A3, SLC6A9, SLC7A11, SLC7A3, SLC8A1, SLC8B1,
SLC9B2, SLC9C1, SLFN13, SLIT2, SMAD9, SMCR8, SMIM14, SNAP25, SNAPC3, SNX14, SNX20, SNX29, SNX30, SOCS4, SORL1, SORT1, SOS2, SOX11, SOX4, SPAG1, SPAG9, SPATA17, SPATA7, SPATS2, SPEF2,
SPG11, SPIDR, SPIN4, SPINK9, SPRY1, SREK1, SRPK3, SRSF8, SSBP2, SSR2, ST3GAL3, ST6GAL1, STAG3, STARD9, STAT2, STAT4, STAT5A, STAT5B, STK38, STON1, STOX1, STRBP, STX16, STX17, SYNE1,
SYNE2, SYNPO, SYNRG, SYVN1, SZT2, TADA2B, TARBP1, TASL, TBC1D14, TBC1D7, TBCK, TBL1XR1, TBX10, TBX6, TCAF1, TCAF2, TCEANC2, TCF12, TCF7L1, TCL1A, TCP11L1, TCP11L2, TCTN1, TEC, TEK,
TENM4, TERT, TFDP2, TGFA, TGFBR2, THBS3, THRA, TIMP2, TLCD5, TLE4, TLK2, TLR1, TLR10, TLR6, TMCO4, TMEM106B, TMEM123, TMEM131, TMEM170B, TMEM18, TMEM209, TMEM220, TMEM25, TMEM260, TMEM263,
TMEM44, TMEM50B, TMEM63A, TMEM87B, TMEM8B, TMPRSS9, TMT1A, TNFAIP3, TNFRSF13C, TNKS, TNR, TNRC6B, TNRC6C, TNXB, TOGARAM1, TOM1L2, TOP2B, TP53BP1, TP53INP1, TPT1, TPTEP2-CSNK1E, TRAF3IP2, TRAK2, TRAM1, TRAM2,
TRANK1, TRAPPC11, TRAPPC2, TRIB2, TRIM22, TRIM23, TRIM24, TRIM29, TRIM4, TRIM45, TRIM59, TRIM68, TRIM69, TRIM73, TRIO, TRIQK, TRMT9B, TRPM6, TRPS1, TSC22D1, TSHZ1, TSPOAP1, TSTD1, TTBK2, TTC14,
TTC17, TTC21B, TTC7A, TTLL3, TTLL7, TUBG2, TUNAR, TUT4, TUT7, TWSG1, UBA7, UBE2H, UBE4B, UBR2, UGDH, ULK1, UNC119B, UNC79, UNKL, USO1, USP30, USP47, USP49, USP53, VAMP4,
VASH2, VAT1, VCPIP1, VEPH1, VLDLR, VNN2, VPREB3, VPS26B, VPS36, VPS39, VPS54, VSX1, WASF2, WASF3, WASHC2C, WDFY3, WDR11, WDR48, WDR5B, WDR87, WDTC1, WNK4, XKRX, XRN1, YPEL1,
YPEL2, YPEL3, YPEL5, ZBED1, ZBED5, ZBTB10, ZBTB32, ZBTB33, ZBTB35, ZBTB37, ZBTB39, ZBTB41, ZBTB44, ZC2HC1A, ZC3H11A, ZC3H14, ZC3H6, ZC3H8, ZCCHC14, ZCCHC7, ZDHHC2, ZEB1, ZFAND1, ZFHX2, ZFX,
ZFYVE1, ZFYVE16, ZKSCAN1, ZKSCAN2, ZMAT1, ZNF107, ZNF197, ZNF217, ZNF224, ZNF251, ZNF253, ZNF254, ZNF260, ZNF273, ZNF277, ZNF280C, ZNF280D, ZNF292, ZNF333, ZNF337, ZNF33B, ZNF345, ZNF358, ZNF362, ZNF37A,
ZNF397, ZNF431, ZNF439, ZNF441, ZNF496, ZNF506, ZNF510, ZNF512, ZNF516, ZNF519, ZNF546, ZNF550, ZNF572, ZNF594, ZNF621, ZNF627, ZNF646, ZNF658, ZNF676, ZNF681, ZNF7, ZNF70, ZNF704, ZNF708, ZNF709,
ZNF710, ZNF711, ZNF714, ZNF717, ZNF738, ZNF74, ZNF740, ZNF75D, ZNF76, ZNF763, ZNF785, ZNF836, ZNF862, ZNF875, ZNF91, ZSCAN9, ZSWIM6, ZSWIM8, ZYG11B, ZZZ3

Down-regulated or lower (929):
SPRED2, MFN2, PTPN6, LGR5, ADAP1, PLP2, STOML2, MTERF3, DNAJC5, MAPKAPK2, VAV1, KLRF1, EMILIN1, HNRNPF, ETF1, ESYT1, GSDME, MCRS1, RCC1, SH3BGRL3, DMPK, NUP188, NSMF, TOE1, DENND6B,
WDR82, VAV2, LRRFIP2, ENO1, STING1, PLEKHF1, IER2, MCM4, NRCAM, MARS1, PRMT5, HBEGF, CSF1R, SNTB1, EPN1, PA2G4, PSMD7, SLC35A4, UNC5B, ZC3H15, CHUK, HIRA, MTCH2, DLX1, GPATCH4,
TGFB1, JAK3, AK8, GOT2, POLR1A, KCTD12, DDN, HNRNPUL2, USP5, RRM2, MALT1, CEP55, CSE1L, NUBP2, PFN1, SSRP1, CAPZA1, SHLD2, WDR4, CCNI, TOMM40, VASP, ATP5MF, HSP90AA1, HMGB3,
FSCN1, EIF4EBP1, SP2, TK1, KBTBD11, FGFR1, CGN, TRAP1, DPEP2, MRPL3, VOPP1, ITGAL, ACTR3, TIMM23, DDX49, SLC7A8, SLC43A2, GATAD2A, MCM7, TBCCD1, LCP2, PFAS, CCAR2, MRPS15, WDR18,
CTSZ, PUF60, NDUFAF2, PSMD6, NPR2, WDR46, SPPL2A, PSMA4, SEC13, DAXX, RBM42, ETV1, APAF1, AUP1, PI16, PSME1, FIBP, GIPC1, HLA-DRA, CBFB, SDC2, AIFM1, BCL7B, ARF1, PES1,
GLS2, PSMB1, ADCY6, RAB7A, HLA-DPA1, FARSA, PSMD11, PPM1F, ISG20L2, ETV4, SRPRA, TSEN54, FAHD1, CD1E, EWSR1, LGALS1, RAB29, DMWD, SLBP, UTP20, ABRACL, ZNF488, PLCXD1, DONSON, ANAPC7,
SRMS, DUSP7, JPT2, CHORDC1, POLR2E, NELFCD, VDAC1, PSMD9, KIRREL1, POLDIP2, RAD23B, SAR1B, CDC42EP3, SKI, XRCC5, NDUFS7, PPP1R18, GNA15, RASA3, SGTA, DNAJC9, MYLIP, YBX1, CEACAM6, UBA2,
SOAT2, LLPH, ADRM1, IKBIP, CDPF1, CCT6A, IFRD2, SIRAL1, RUVBL1, PLEKHG3, PDHA1, H3C7, USP18, BZW1, RBBP7, AMPD2, HDAC2, PSMC3, RGS2, LIMS2, CYCS, WDR43, RGS19, C11orf98, PSMB2,
PCYT2, TUBA8, GINS1, NOP56, PSMG1, MRPL54, MYG1, SLC38A12, NUP42, SAR1A, ITPK1, ATAD3B, DNPEP, PEAR1, HOXA7, AP1B1, NAT10, EIF4E, MICAL1, TXNDC9, TMEM109, UBE2C, TPI1, TMEM177, URB2,
IPO5, NFKBIB, SMPD4, DNAJB11, MRPL4, CSRP1, FAM162A, RIOX1, MTHFD1, EBNA1BP2, WDR1, RPAP1, PPAN-P2RY11, TBC1D10B, DLST, CLIC1, PPP5C, NCF4, NLRC3, DNAJC8, BATF3, CASKIN2, VAT1L, C12orf75, AGTRAP,
TNFRSF1A, CLXN, NELFA, MTPAP, SUMO2, UNG, MTA2, GART, JPT1, BSG, BRIX1, CISD2, POLD2, NMD3, CDC25A, MRPS18B, DDIT4, ZWINT, HNRNPM, GNG2, DSCC1, SPRY2, EEF2KMT, DHX33, MYL12A,
NDUFV1, CIDEB, MRPL49, RFTN1, HSPA8, DDX39A, RRP9, IDH2, ZNF703, TRPV2, LMBR1, C1QBP, PFKP, CCT2, RANBP1, SERBP1, NOL6, RBM38, CPNE2, PRMT1, PDLIM7, XRN2, HMBS, BRD1, MYBBP1A,
WDR3, UFD1, CIAO2A, CIMAP3, FCGRT, CTU2, GPX1, SLC39A1, FTSJ3, CDC45, PRPF31, H2AX, SORCS2, PKM, UBE2G2, VARS1, GAD1, TUBA4A, RFC2, TMEM183A, FEN1, MMS19, RSRC1, TARS2, SMAGP,
DNAJC7, GNAI3, TUBGCP2, GRPEL1, TTLL12, PER2, MVD, MIX23, BTF3L4, MELK, CHI3L2, LDHA, ARHGDIA, MAP1S, TRPM2, FARSB, ELAC2, METTL2B, CHMP4B, APOBR, KARS1, IPO4, DPYSL3, HNRNPK, TFRC,
PGK1, GNL3L, ACO2, RIN1, COX16, ARRDC4, MRPL35, GRK6, ARHGAP17, EIF4A1, PCCB, SLC17A9, CYRIA, JMJD8, COPS7B, UBE2E2, NLRP3, ACSL3, CNOT9, RNF34, DCAF1, DCUN1D5, PPP1R16B, SLC25A21, TDG,
ATP13A2, AGPAT2, XBP1, TRMT112, ARRB2, PPP2CA, YARS1, GPR65, NGDN, PHF5A, RCN3, HNRNPD, AURKB, SCAF1, SYNGR1, MAK16, NOP14, EFNA4, NCAPD3, GNAS, AKAP8, SLC6A20, MOB3A, CDCA5, ITPRIPL1,
GFM1, CMTM3, EFNA3, IQCJ-SCHIP1, PAM16, L3MBTL2, UTP11, TFDP1, WDR74, NAA15, PHB1, NUP54, PSMD14, HAT1, BCCIP, TECR, CORO1C, MRPL48, CARS2, TCF7, HSPA9, SUCLG2, XRCC6, PTBP1, ACAD11,
USP15, NME1, TFEB, GUCD1, DDB1, PPP1CA, MRPL39, MACROH2A1, DDX55, ATAD3A, PPP2R1A, ZDHHC5, STARD7, DNAJA3, GTF3A, PLK1, SMYD5, S100A9, GPS1, SH3GL1, NUS1, ESCO2, DDX56, YWHAB, RAD23A,
HMGXB3, PPM1G, GNPDA1, ZNF821, RGS16, JMJD6, POLR1G, CDC6, HGH1, RAB1B, ALOX5AP, NUDC, NUP107, IMP4, TONSL, KPNA2, SLC25A19, SAMD1, ABCF2, XTBD1, GNL3, NCAPH, JUN, SYNCRIP, TMX2,
MCEMP1, PIGW, LPXN, S100A11, MCM3, NSUN2, CDC20, ABCF1, SLC27A2, CAPZB, RNASEH2A, PAK1IP1, PTPN22, TBKBP1, RRS1, GON7, SNRPB, DHPS, UTP3, SEC61A1, ATP2A3, TUFM, COA7, DDX19A, PDCD6,
EIF4H, PSMD3, CIP2A, ITGA5, IL1RN, FASTKD2, HSPH1, COPB2, SEC14L3, CARM1, ACLY, CD72, PGM2, LIMA1, NOP16, RAI14, PTPN9, PDHB, IRAK2, FDFT1, UTP18, ASGR2, BANK1, TAGLN2, SLC29A1,
RFLNB, HMOX2, SLC3A2, PSMD13, LRRC59, ALG14, DAZAP1, TWF2, CLUH, GNG11, CMKLR2, NDUFS6, RGL2, BUD23, SF3A3, GRB10, LSM2, DCAF12, DNM2, MDH2, UTP14A, ARHGEF3, MYBL2, CCT5, BAG6,
FAM174C, ERI3, MRPL30, IDH3A, LILRA2, EIF3G, GRID1, CLTB, PSMD2, GCSH, RNASE7, ACKR4, SH2D2A, TBL3, STOM, NAPSA, DUSP6, HNRNPR, SNCA, MCM6, TPM4, MYO1F, MSH2, PFKM, RARA,
SFXN3, RRP36, RBM17, FOSL2, LTV1, ILF3, LPCAT1, GAPDH, JUP, ALDH3B1, TIMM44, ASPG, KCNK3, RBM8A, HSPBP1, RNPS1, SNRNP40, LENG1, F2RL3, TMEM106C, DDX3X, UBE2V1, KCNAB2, AKR7A2, HAUS7,
GRSF1, CNDP2, LCMT2, RILPL2, ARHGEF1, RPN1, C11orf24, SLC7A5, NOC2L, DKC1, SCARB1, ETV5, SLC5A6, COTL1, DTNA, CHRAC1, TMEM229B, DNAJC11, MLKL, PUDP, MRPS34, TSR1, DLGAP3, CNBP, STX1A,
GPNMB, GEMIN5, MCMBP, HSPA1B, IFI30, CDC123, ALAS1, MIMS1, MRPL17, UBR7, PSD4, NOL7, ABCF3, SLIRP, RRP15, TMEM119, ATP1A4, RARS1, FBXO7, HLA-B, HPRT1, SCO1, RNF180, ICMT, CIAPIN1,
TPM3, XPO5, CCNA1, RNF145, YWHAE, RETN, CHERP, TLCD1, ARAF, ANPEP, KCNN4, SSBP4, TBC1D22A, AHSA1, PXDN, PPIH, CCNB1, ACTR1A, RRP12, TRIP13, MRPS35, EMP1, DARS2, NRSN2, DNAAF5,
PRKD2, GRWD1, CDK4, SREBF1, SDHA, ANP32A, COX6A1, MSTO1, PGAM5, TAF6, PGRMC1, KPNB1, PIK3C2B, LMO2, UQCRFS1, ADSL, MRTO4, LSR, DNM1, PLOD1, LSM10, RAI1, TMEM11, SHCBP1, EFTUD2,
PIGS, CEBPA, SNX5, MYO7B, NDUFS8, TLR9, ANGPT1, SNRPG, RNF138, VCP, CALM1, PISD, MON1A, MPV17L2, NHERF1, TOR3A, ARF3, GINS3, IDH3G, UNC93B1, SLC43A3, HSPD1, FXYD5, PSMD1, CLPP,
GMPPB, CD164, EIF4E2, NFKBIE, FANCI, TAC4, RPL7L1, SAE1, ITGB2, ESF1, LONP1, SAMHD1, SLC20A1, MRPL37, PTTG1, AK2, HNRNPDL, DOCK2, STIP1, DHX37, CSK, TARDBP, TGFB1I1, MRPL12, SPRY4,
SMARCA5, RUVBL2, IMMT, ISOC2, ANKRD33B, CCNA2, HMGCR, CDC34, MRPS9, NANS, LGI2, CACYBP, GALNT6, TUBG1, BRMS1L, SIRPA, PSMC5, PRMT2IP, ZNF799, RPS6KA1, PTPN1, SFXN1, SLC61A1, PLIN4, PAICS,
ILF2, NDUFB8, PSMD8, NUDT5, GTPBP4, CSPG4, EIF2B2, NOLC1, CCNE1, SURF2, PLAUR, SASH3, INTS13, PDIA4, RASD2, MCM5, CEBPB, HSPA4, SFXN4, VPS4A, CTSB, NDUFA9, CCDC124, PCGF2, SYS1,
CCT3, MBOAT7, EPOP, PMPCA, APEH, ARMC5, HSPB1, ACOT7, P4HB, PRDX4, DNAJB12, EFHD2, ARPC2, MCM10, MFSD2A, SKA2, PGM1, UCK2, RAB11FIP1, POP7, CRTC2, LSP1, TXN2, POMP, FUT7,
CYB5B, CCT8, PDXK, PRELID1, TMC8, EIF4G1, GP9, MRPL41, ATG3, NIBAN2, PDCD1LG2, DHX38, BYSL, POLE3, ATP5F1B, ARHGAP9, COX4I1, CD99, ACTN4, UBE2J2, WIPF1, MAP2K1, MTDH, CORO1A, DHCR24,
NUP93, RIOK1, RAB34, PPIB, PDCD2, TIMP1, ANXA2, IL6R, TBXA2R, EIF3B, ZNF267, UBLCP1, GANAB, MSN, CTPS1, ZYX, CAP1, CCT7, ZDHHC3, COPS5, ACTN1, HNRNPAB, DNAJA1, DPAGT1, ZNF598,
SPRED1, LOC112694756, KMT5A, MRM1, ORC5, CCDC86, PLEK, SNRPD2, GNAI2, MYO19, NOP2, ARMC6, PDCD2L, CDK2AP2, PRDX1, EIF3I, CD93, SLC27A3, MYL6, OPA3, OTUB1, RNASEH1, CCDC60, NCOR2, SH2B3,
HSPA5, SHMT1, COASY, CLTA, DDX1, PYDC1, PSME2, CMSS1, EZR, PTPN7, NOC4L, HLA-DRB1, MELTF, PDLIM2, SGK1, PDGFRB, DDX18, MOB3B, ZNF443, SRSF1, SOAT1, DPH2, UBL4A, AKNA, USP39,
FAM81A, IL21R, PTPRCAP, PRR13
